Organism: Mus musculus
Source: Enrichr library SysMyo Muscle Gene Sets
Set type: genes differentially expressed in disease samples or models against controls
Resource: http://sys-myo.rhcloud.com/

Down-regulated or lower (193):
Ptpn3, Fkbp10, Pdk4, Chrna2, Agpat3, Fnip1, Ehhadh, Arhgef12, Iba57, Gprasp1, Rab12, Nfe2l1, Gpam, Hadha, Art4, Mmd, Plbd1, Tnfaip2, Aldh9a1, Slf1, Pfkfb1, Zmym1, Cd44, Cd36, Hadh,
Jcad, Igsf23, Slc35e2, Egln3, Decr1, Synj2, Rab9, Npc1, Bri3bp, Lpcat3, Slc25a42, Vwa8, Abhd1, Trpv2, Fbp2, Abcb1a, Psat1, Kcnv2, Thbs1, Ucp3, Paqr9, 1600020E01Rik, Glo1, Zkscan3, Retsat,
Nudt7, Acat1, Pcp4l1, Tesc, Tmem45a, Cpeb4, Anxa2, Smad7, Sulf1, A530016L24Rik, Fitm2, Coq3, Slc25a22, Ephx2, Otud1, Acaa2, Bmpr1a, Apmap, Lipe, Agpat2, Zfp568, Scn4a, Cat, Ube2h, Actr3,
Smpd2, Tubb2a, Acot2, Pank1, Tshz1, Mon2, Bcl2l13, Bfar, Arel1, Eci1, Gna12, Dsg2, Etfdh, Oplah, Medag, Creg1, Rmc1, Acox1, Hsd17b11, Elmod3, Mlycd, Mef2d, Gpat3, Nudt9, Prrg1,
Zdhhc14, Plpp1, Lrrc39, Deptor, Cdk18, Nadk2, Rgs2, Mettl9, Dhrs4, Acads, Plin5, Sh3bp5, Bdnf, Acta1, Abcd3, Cpt2, Gk, Dcp1a, Tmed5, Tmem64, Acot1, Trp53inp2, Chkb, Dock8, Fbxo21,
Lgals4, Hadhb, Rnf115, Ech1, Slc40a1, Pex19, Hmgcs2, Nos3, Otud4, Zbtb11, Dgat2, P3h4, Hsdl2, Lancl3, Entrep1, Serpine1, St8sia6, Plaat1, Mbd1, Cidea, Ell2, Bhlhb9, Gsn, Ppara, Coq10b,
Hsd17b4, Saraf, Cavin4, Fah, Pxmp4, Nfatc3, Ift70b, Ptpn4, Pcdh19, Pex11a, Ablim1, Nceh1, Slc22a5, Ecm2, Tgoln1, Slc25a20, Mettl28, Ywhag, St3gal2, Nmnat1, Fbxo30, Me1, Ptp4a1, Scn4b, Acsl1,
Apbb1, Acadm, Itga1, Hspb6, Sgo2a, Ppp2r2a, Tmem135, Tfpt, Eci2, Stom, Alad, Pgm2, Baz1a, Acadvl, Synpo, Thbd, Scarb2, Cad

Set: MGS1242 Murine age9to12wk heart oral dose pirinixic acid PPARalpha agonist PPARalphaKO v WT GSE30495
Study: GSE30495
